CPC015 HEPG2 6H-emd 386088 hydrochloride-10.0
Homo sapiens, Enrichr library LINCS L1000 Chem Pert

Set type: genes differentially expressed after treatment with a drug or compound
Resource: https://clue.io/

Up-regulated or higher (62):
TRAK2, NUP62, RNPS1, ACTL8, FEV, TFDP1, FH, BCLAF1, CAMK2B, TIAM1, CLPP, BABAM2, STXBP1, CCNL2, ALDH4A1, GNL3L, DUSP3, CYP2A7, DUSP14, RACK1, ARTN, ATIC, DRD1, ANXA7, PRKACA,
KDSR, GCAT, DNAH3, UFM1, AMBN, GBE1, GAR1, CCDC59, C11orf71, ETV5, CD40, CCZ1, ARHGEF7, KIAA0753, ARL4A, AKAP13, CACYBP, CREBBP, ATN1, CNOT4, NR2E1, CRB1, B4GALT1, HIF1A, CENPN,
BOP1, CCNF, PRCP, GNAT1, NR2C2, GREM2, VAPB, KEAP1, ELAVL2, TLE1, CASKIN2, ATP6V0C

Down-regulated or lower (76):
AAGAB AASS ACLY ADARB1 ADRA1A AFF1 ANKRA2 AP1S1 APMAP APOBEC3G ASB4 ASXL2 ATOX1 ATP2B1 BABAM2 BLTP1 CARMIL1 CCHCR1 CCP110 CD4 CDC14B CDK7 COL4A3 COLGALT2 CTSD
CYCS CYP51A1 DECR2 DNAH17 DNAI2 DPF2 ENPP1 FRMPD1 GMDS HLA-DRA HTR5A IDUA IFT122 IFT81 IGHM IL16 ITPK1 ITPR2 JAG2 KCNN4 KLF9 KLHL26 LCN2 LIMCH1 LIN7A
LOC100508797 MGRN1 NEU2 NPBWR2 NTRK2 OGT OR10J1 OR2W1 PLEKHH3 PNMA2 PPIA PRPF4 RELB SYTL2 TADA3 TAF4 TAPBPL TBC1D1 TJAP1 TMEM230 WASHC3 WWC2 ZSCAN32 ZWINT ZXDB
ZXDC
